UNC-2250
Homo sapiens, Enrichr library LINCS L1000 Chem Pert Consensus Sigs

Set type: genes differentially expressed after treatment with a drug or compound
Resource: https://maayanlab.cloud/sigcom-lincs/#/Download

Up-regulated or higher (235):
ACOT13 ACOX2 ADIRF ALCAM ALDH5A1 ANXA1 AP1S1 AP3S1 APOH AREG ARPP21 ASPN BCL2A1 BEX3 BEX4 BGN BTG3 C1RL C4BPA CA12 CAPZA2 CARMIL1 CASP4 CCDC28A CCT6B
CD200 CD40 CD52 CD59 CD9 CEMIP CETN2 CFI CHI3L1 CHP1 CKS2 CLU CNN3 CNOT4 COBLL1 COX7A2L CP CPB2 CRIP1 CRIPT CTBS CTSD CTSO CTSS CTSZ
CXADR CYCS DAZAP2 DCAF6 DECR1 DEPP1 DEPTOR DIPK1A DMAC2L DOCK4 DUSP10 DYNC1I1 EFEMP1 EFNA1 EIF1AY ENPP4 ENSA EVI2A FAM117A FAM13A FAM162A FAM8A1 FBXO3 FEZ2 FGGY
FMO4 FOLR1 FRZB FST GBP2 GCA GLUD2 GLUL GNAS GPNMB GPX1 GRB7 GSTZ1 GTF2H5 GTPBP8 GUCY1A1 GUK1 HIGD1A HILPDA HINT1 HMGN3 HNMT HTRA1 ID1 ID3
ID4 IFI27 IFI30 IFI35 IFI44 IFI6 IFITM1 IFITM2 IFITM3 IFRD2 ITFG1 KCNJ2 KRCC1 KRT15 LAMTOR3 LEPROT LITAF LMBRD1 LPAR6 LSM2 LY96 LYZ LZTFL1 MAF MAGEA3
MAP2K6 MAT2B MCTP1 MDFIC MLF1 MMD MMP9 MPV17 MRPS18B MRPS33 MSMO1 MTERF3 MYL6B NEU1 NNMT NSL1 NUDT4 NUPR1 NUTF2 PDCD10 PECR PERP PEX2 PFDN5 PKIA
PLAAT4 PLS3 PNRC1 POLR2G PON2 PPP1R3C PPP2R3C PRODH PSMA1 PSMA6 PSME1 R3HDM4 RAB13 RAB40B RAPGEF2 RARRES2 RBX1 RCN2 RIDA RNASE1 RNF5 ROBO1 RPS27L RWDD2B S100A10
S100A4 S100A8 S100A9 SC5D SDC2 SELENBP1 SELENOP SELENOW SESN1 SGK1 SH3BGR SH3BGRL3 SINHCAF SIRT3 SKP1 SLC25A14 SLC39A8 SMYD3 SPP1 SSBP2 ST3GAL5 STAT3 STN1 STOM TAF10
TF TFDP2 TGIF1 THBS2 TIMM8B TIPARP TM2D3 TM4SF1 TMEM126B TMEM140 TMEM14B TMEM47 TMEM50B TNNT1 TOX3 TPD52L1 TRIAP1 TRIM22 TRMT61B TSC22D1 TSPAN6 UBQLN2 UGP2 VAMP8 VWA5A
WASHC3 YPEL5 YWHAE ZMAT3 ZNF226 ZNF329 ZNF544 ZNF586 ZNHIT3 ZSCAN18

Down-regulated or lower (247):
ABCC5, ABHD2, ABL1, ACADVL, ACO2, ACSL1, ADAM19, ADCY1, ADCY7, ADCY9, AHCYL1, AKAP12, AKT3, ALDH1A2, ALDH1A3, AMDHD2, ANK2, ANXA6, AP3D1, ARFGAP1, ARFGEF2, ARHGEF7, ASAP2, ASPM, ATP13A1,
B4GALT5, BASP1, BCAR3, BCHE, BICC1, CA2, CALML5, CAPN2, CCNB1, CCNL1, CCNL2, CD83, CDK11A, CENPE, CEP55, CHGA, CILP, CLCN7, CLIP2, CLUH, COL15A1, COL16A1, COL4A2, COL6A2, COL9A2,
COLGALT1, CPSF1, CRISPLD2, CTBP2, CTSG, CYP26B1, DDX39A, DHRS2, DLD, DLG5, DMXL2, DNAJA3, DNM1, DNMT1, DTL, DTX4, DVL1, DYNC1H1, ECPAS, EEF2, EFHD2, EGFR, EIF4B, EIF4G1, ELANE,
ELOVL5, EPB41L3, EPHB2, ESF1, F3, FABP4, FANCG, FBN1, FGFR1, FGR, FLG, FLNA, FOSL1, FOXM1, FSD1, FXYD5, FXYD6, GAL, GINS1, GLA, GNA11, GNAQ, GOLGA8A, GPATCH8, GTF3C1,
HERC2, HIP1R, HOXB6, HOXB7, HSPA6, HSPA9, IGF2BP3, IGFBP3, IKZF1, IL6, INAVA, INSR, IRAK1, IRF8, IRS2, ISLR, JADE2, JAG1, KANK2, KCNJ16, KCNK3, KCTD12, KHDRBS3, KIF14, KIF18B,
KIF1B, KIF20A, KIF23, KLC1, KLF4, KLK10, KLK11, KRT17, LAMA3, LAMB1, LIF, MAMLD1, MARCKS, MATN2, MCM10, MGLL, MICAL1, MKI67, MLPH, MLXIP, MTMR11, MYBL2, MYH11, MYO15B, MYRF,
NBL1, NBPF10, NEFH, NEFM, NEIL3, NID2, NKG7, NOTCH2NLA, NRIP3, NSD2, NSMF, NT5E, NUP85, OLFM4, P2RY2, P4HB, PAN2, PDZK1, PDZRN3, PDZRN4, PHF2, PI4KA, PIK3CD, PILRB, PLAT,
PLCB3, PLXNA2, PNN, POSTN, PRC1, PRKDC, PROM1, PRPF4, PRSS3, PTBP1, PTGER2, PTPRE, PUF60, PYGB, RAD23B, RAD9A, RET, RGS12, RNF138, ROCK1, RRBP1, RRP12, SCD5, SCRIB, SCUBE2,
SEC16A, SERPINB2, SERPINB4, SERPINB5, SETBP1, SETD5, SFRP1, SIDT2, SLC20A1, SLC24A3, SLC26A2, SLC39A6, SLC7A1, SMC1A, SMTN, SNAP25, SPAG5, SPARCL1, SRC, SRGAP2, SRPX, SRRT, STIP1, STK10, STRA6,
STX1A, SYNM, TASOR2, TBC1D8, TCERG1, TCN1, TENT5A, TJP2, TKTL1, TMEM131, TPH1, TPX2, TRIO, TUBGCP3, UBAP2, UBR4, UPF1, VCL, VCP, WNT4, WSB1, ZZEF1
